Gene set: BRD-K26077185
Species: Homo sapiens
Database: Harmonizome dataset LINCS L1000 CMAP Chemical Perturbation Consensus Signatures
Set type: small molecule perturbation
Association: gene-small molecule associations by differential expression of gene following small molecule perturbation
Measurement: gene expression by L1000 assay

Increased expression (4):
DRD2, RTCB, BCL11B, MRFAP1L1

Decreased expression (5):
SUZ12 RHOT1 SCGB2A1 RAPGEF3 SCGB1D2
